# AC-49-NG46_1uM

Organism: Homo sapiens
Source: Harmonizome dataset NIBR DRUG-seq U2OS MoA Box Gene Expression Profiles
Set type: drug perturbation
Association: gene-drug perturbation associations by differential expression of gene following drug perturbation
Measurement: gene expression by RNA-seq

Dose=1uM, Lonapalene, Lipoxygenase Inhibitors targeting ALOX5 (Novartis, 56237)

Increased expression (13):
- APRT (adenine phosphoribosyltransferase)
- OST4 (oligosaccharyltransferase complex subunit 4, non-catalytic)
- C19orf33 (chromosome 19 open reading frame 33)
- TIMM8B (translocase of inner mitochondrial membrane 8 homolog B)
- RPL28 (ribosomal protein L28)
- CST3 (cystatin C)
- RPS11 (ribosomal protein S11)
- PPDPF (pancreatic progenitor cell differentiation and proliferation factor)
- UBA52 (ubiquitin A-52 residue ribosomal protein fusion product 1)
- MYL2 (myosin light chain 2)
- RPL8 (ribosomal protein L8)
- FAHD2A (fumarylacetoacetate hydrolase domain containing 2A)
- SPCS1 (signal peptidase complex subunit 1)

Decreased expression (1):
- MEAK7 (MTOR associated protein MEAK7)

Link: https://pubchem.ncbi.nlm.nih.gov/compound/56237
